# CPC009 A549 6H-BRD-K14027855-10.0

Organism: Homo sapiens
Source: Enrichr library LINCS L1000 Chem Pert
Set type: genes differentially expressed after treatment with a drug or compound
Resource: https://clue.io/

Up-regulated or higher (139):
- AAK1 (AP2 associated kinase 1)
- AASS (aminoadipate-semialdehyde synthase)
- ABCA4 (ATP binding cassette subfamily A member 4)
- ACVR1 (activin A receptor type 1)
- ADCY2 (adenylate cyclase 2)
- ADH5 (alcohol dehydrogenase 5 (class III), chi polypeptide)
- AKR1B1 (aldo-keto reductase family 1 member B)
- AMACR (alpha-methylacyl-CoA racemase)
- ANO10 (anoctamin 10)
- ANP32A (acidic nuclear phosphoprotein 32 family member A)
- ANXA4 (annexin A4)
- AP2S1 (adaptor related protein complex 2 subunit sigma 1)
- APC2 (APC regulator of Wnt signaling pathway 2)
- APOO (apolipoprotein O)
- ARHGAP19 (Rho GTPase activating protein 19)
- ARHGAP22 (Rho GTPase activating protein 22)
- ARHGDIA (Rho GDP dissociation inhibitor alpha)
- ARHGEF3 (Rho guanine nucleotide exchange factor 3)
- ARID5B (AT-rich interaction domain 5B)
- ASMTL (acetylserotonin O-methyltransferase like)
- ASRGL1 (asparaginase and isoaspartyl peptidase 1)
- ATN1 (atrophin 1)
- ATP11A (ATPase phospholipid transporting 11A)
- ATP1A1 (ATPase Na+/K+ transporting subunit alpha 1)
- ATP6V1E1 (ATPase H+ transporting V1 subunit E1)
- ATXN10 (ataxin 10)
- AURKA (aurora kinase A)
- BCR (BCR activator of RhoGEF and GTPase)
- BIRC2 (baculoviral IAP repeat containing 2)
- BRAP (BRCA1 associated protein)
- BTBD3 (BTB domain containing 3)
- BZW1 (basic leucine zipper and W2 domains 1)
- C11orf71 (chromosome 11 open reading frame 71)
- C2CD5 (C2 calcium dependent domain containing 5)
- C5 (complement C5)
- CCDC144A (coiled-coil domain containing 144A)
- CCDC69 (coiled-coil domain containing 69)
- CCDC81 (coiled-coil domain containing 81)
- CCL25 (C-C motif chemokine ligand 25)
- CCR9 (C-C motif chemokine receptor 9)
- CD300A (CD300a molecule)
- CDC14A (cell division cycle 14A)
- CDC25B (cell division cycle 25B)
- CDC27 (cell division cycle 27)
- CDH3 (cadherin 3)
- CDKN1C (cyclin dependent kinase inhibitor 1C)
- CEP170 (centrosomal protein 170)
- CEP57 (centrosomal protein 57)
- CEP68 (centrosomal protein 68)
- CEP72 (centrosomal protein 72)
- CEP76 (centrosomal protein 76)
- CETN1 (centrin 1)
- CHCHD7 (coiled-coil-helix-coiled-coil-helix domain containing 7)
- CHRNA9 (cholinergic receptor nicotinic alpha 9 subunit)
- CLDN7 (claudin 7)
- CLU (clusterin)
- COLGALT2 (collagen beta(1-O)galactosyltransferase 2)
- CPD (carboxypeptidase D)
- CTBP2 (C-terminal binding protein 2)
- CUL9 (cullin 9)
- CYP2E1 (cytochrome P450 family 2 subfamily E member 1)
- DBP (D-box binding PAR bZIP transcription factor)
- DCAF11 (DDB1 and CUL4 associated factor 11)
- DCK (deoxycytidine kinase)
- DDX28 (DEAD-box helicase 28)
- DHPS (deoxyhypusine synthase)
- DHRS12 (dehydrogenase/reductase 12)
- DSP (desmoplakin)
- DYNC2LI1 (dynein cytoplasmic 2 light intermediate chain 1)
- DYNLT1 (dynein light chain Tctex-type 1)
- EIF1AX (eukaryotic translation initiation factor 1A X-linked)
- EIF3M (eukaryotic translation initiation factor 3 subunit M)
- ELK4 (ETS transcription factor ELK4)
- ENSA (endosulfine alpha)
- ERAL1 (Era like 12S mitochondrial rRNA chaperone 1)
- EZH2 (enhancer of zeste 2 polycomb repressive complex 2 subunit)
- FBXL12 (F-box and leucine rich repeat protein 12)
- FERMT2 (FERM domain containing kindlin 2)
- FLJ42627 (uncharacterized LOC645644)
- FOXG1 (forkhead box G1)
- FSCN1 (fascin actin-bundling protein 1)
- GADD45B (growth arrest and DNA damage inducible beta)
- GHR (growth hormone receptor)
- GNL2 (G protein nucleolar 2)
- GPR107 (G protein-coupled receptor 107)
- GRN (granulin precursor)
- GTF2H3 (general transcription factor IIH subunit 3)
- H4C4 (H4 clustered histone 4)
- HLF (HLF transcription factor, PAR bZIP family member)
- HNF4G (hepatocyte nuclear factor 4 gamma)
- HNRNPDL (heterogeneous nuclear ribonucleoprotein D like)
- HOMER2 (homer scaffold protein 2)
- HS3ST3A1 (heparan sulfate-glucosamine 3-sulfotransferase 3A1)
- ICA1 (islet cell autoantigen 1)
- IDUA (alpha-L-iduronidase)
- IFT122 (intraflagellar transport 122)
- IGFBP1 (insulin like growth factor binding protein 1)
- IKBKB (inhibitor of nuclear factor kappa B kinase subunit beta)
- IL13RA1 (interleukin 13 receptor subunit alpha 1)
- JPT2 (Jupiter microtubule associated homolog 2)
- KCNQ2 (potassium voltage-gated channel subfamily Q member 2)
- MAPKBP1 (mitogen-activated protein kinase binding protein 1)
- MIA2 (MIA SH3 domain ER export factor 2)
- NKAPD1 (NKAP domain containing 1)
- NOS3 (nitric oxide synthase 3)
- NOTCH1 (notch receptor 1)
- OR2B2 (olfactory receptor family 2 subfamily B member 2)
- PAX4 (paired box 4)
- PLCE1 (phospholipase C epsilon 1)
- PLS1 (plastin 1)
- POLE2 (DNA polymerase epsilon 2, accessory subunit)
- PPARG (peroxisome proliferator activated receptor gamma)
- PPP1CA (protein phosphatase 1 catalytic subunit alpha)
- PPP1R17 (protein phosphatase 1 regulatory subunit 17)
- PRCP (prolylcarboxypeptidase)
- PSMB8 (proteasome 20S subunit beta 8)
- PTK2B (protein tyrosine kinase 2 beta)
- RAP1GAP (RAP1 GTPase activating protein)
- RENBP (renin binding protein)
- RFX5 (regulatory factor X5)
- RHOV (ras homolog family member V)
- SEC63 (SEC63 protein translocation regulator)
- SGF29 (SAGA complex associated factor 29)
- SIRT3 (sirtuin 3)
- SLC27A3 (solute carrier family 27 member 3)
- SLC5A6 (solute carrier family 5 member 6)
- SMYD3 (SET and MYND domain containing 3)
- STIMATE (STIM activating enhancer)
- TANK (TRAF family member associated NFKB activator)
- TBXA2R (thromboxane A2 receptor)
- TCERG1 (transcription elongation regulator 1)
- TCP11L1 (t-complex 11 like 1)
- TLCD3A (TLC domain containing 3A)
- TRAPPC3 (trafficking protein particle complex subunit 3)
- TRIM13 (tripartite motif containing 13)
- UBE2C (ubiquitin conjugating enzyme E2 C)
- UBQLN2 (ubiquilin 2)
- UGT8 (UDP glycosyltransferase 8)
- ZC3H7B (zinc finger CCCH-type containing 7B)

Down-regulated or lower (42):
AIMP2, AKIRIN2-AS1, AKR1A1, ANO2, AOX1, ARHGAP33, ASAH1, B3GALT1, BIRC3, BNC2, C22orf46P, CALCRL, CDC42, CEBPB, CEP135, CHIC2, CLEC7A, CMPK1, CPNE3, CR2, DAXX, DDR1, DEGS1, DNAJC4, EGFR,
EID1, ESRRA, EXOG, GOLPH3, GTF2E2, HBB, LPGAT1, LSR, PCM1, PGRMC1, PHGDH, RABGAP1L, SEC61A2, SNTB2, STAT5B, TNFRSF4, XBP1
